# CPC007 VCAP 6H-BRD-K93875449-10.0

Organism: Homo sapiens
Source: Enrichr library LINCS L1000 Chem Pert
Set type: genes differentially expressed after treatment with a drug or compound
Resource: https://clue.io/

Up-regulated or higher (27):
- MVB12B (multivesicular body subunit 12B)
- TEAD3 (TEA domain transcription factor 3)
- TADA3 (transcriptional adaptor 3)
- CTRB2 (chymotrypsinogen B2)
- IFNGR1 (interferon gamma receptor 1)
- NPAS2 (neuronal PAS domain protein 2)
- NUP88 (nucleoporin 88)
- SLC27A3 (solute carrier family 27 member 3)
- KLHL9 (kelch like family member 9)
- DTX2 (deltex E3 ubiquitin ligase 2)
- ALOX5AP (arachidonate 5-lipoxygenase activating protein)
- NOX1 (NADPH oxidase 1)
- IL17RC (interleukin 17 receptor C)
- OR10J1 (olfactory receptor family 10 subfamily J member 1)
- TAF4 (TATA-box binding protein associated factor 4)
- HMOX1 (heme oxygenase 1)
- IL12A (interleukin 12A)
- DLEC1 (DLEC1 cilia and flagella associated protein)
- TBC1D1 (TBC1 domain family member 1)
- ARHGEF18 (Rho/Rac guanine nucleotide exchange factor 18)
- AKAP9 (A-kinase anchoring protein 9)
- BTD (biotinidase)
- KCNK5 (potassium two pore domain channel subfamily K member 5)
- NENF (neudesin neurotrophic factor)
- DKFZP434A062 (uncharacterized LOC26102)
- BNIP3 (BCL2 interacting protein 3)
- COPS8 (COP9 signalosome subunit 8)

Down-regulated or lower (13):
AAGAB, ANKRD36BP2, ANXA11, BABAM2, CCDC144A, CREBBP, DSP, EHD1, FAM163A, GAR1, PLCB3, PLS1, TSEN2
